Compound: loxapine
Species: Homo sapiens
Database: DSigDB
Evidence: expression signature from Connectivity Map microarrays

Up in HL60 cells (2):
MTO1 SEC23A

Up in MCF7 cells (2):
TNFAIP3, ATF3

Down in PC3 cells (6):
- ID2 (inhibitor of DNA binding 2)
- TENM4 (teneurin transmembrane protein 4)
- CYP1B1 (cytochrome P450 family 1 subfamily B member 1)
- MAP2K6 (mitogen-activated protein kinase kinase 6)
- ID2B (inhibitor of DNA binding 2B (pseudogene))
- RPL14 (ribosomal protein L14)

Up in PC3 cells (47):
- HYOU1 (hypoxia up-regulated 1)
- YWHAE (tyrosine 3-monooxygenase/tryptophan 5-monooxygenase activation protein epsilon)
- FKBP1A (FKBP prolyl isomerase 1A)
- RCC1 (regulator of chromosome condensation 1)
- ATM (ATM serine/threonine kinase)
- AP1S1 (adaptor related protein complex 1 subunit sigma 1)
- PAWR (pro-apoptotic WT1 regulator)
- ICAM1 (intercellular adhesion molecule 1)
- KRT7 (keratin 7)
- PTP4A1 (protein tyrosine phosphatase 4A1)
- TGFB2 (transforming growth factor beta 2)
- EPB41L2 (erythrocyte membrane protein band 4.1 like 2)
- CSTF2T (cleavage stimulation factor subunit 2 tau variant)
- GPRC5B (G protein-coupled receptor class C group 5 member B)
- DDX3X (DEAD-box helicase 3 X-linked)
- C1orf116 (chromosome 1 open reading frame 116)
- HERPUD1 (homocysteine inducible ER protein with ubiquitin like domain 1)
- CCN1 (cellular communication network factor 1)
- IL7R (interleukin 7 receptor)
- CXCL8 (C-X-C motif chemokine ligand 8)
- CANX (calnexin)
- THBS1 (thrombospondin 1)
- PPP3R1 (protein phosphatase 3 regulatory subunit B, alpha)
- PLOD2 (procollagen-lysine,2-oxoglutarate 5-dioxygenase 2)
- GPR176 (G protein-coupled receptor 176)
- MET (MET proto-oncogene, receptor tyrosine kinase)
- UBE4B (ubiquitination factor E4B)
- EML4 (EMAP like 4)
- SEC23A (SEC23 homolog A, COPII component)
- DUSP5 (dual specificity phosphatase 5)
- SLC16A1 (solute carrier family 16 member 1)
- SMAD3 (SMAD family member 3)
- NOTCH2 (notch receptor 2)
- SQLE (squalene epoxidase)
- TMED2 (transmembrane p24 trafficking protein 2)
- INHBA (inhibin subunit beta A)
- IGFBP3 (insulin like growth factor binding protein 3)
- SERPINE1 (serpin family E member 1)
- CXCL1 (C-X-C motif chemokine ligand 1)
- CDV3 (CDV3 homolog)
- PIP5K1A (phosphatidylinositol-4-phosphate 5-kinase type 1 alpha)
- TNIP1 (TNFAIP3 interacting protein 1)
- QKI (QKI, KH domain containing RNA binding)
- CALR (calreticulin)
- ILF3 (interleukin enhancer binding factor 3)
- TNFAIP3 (TNF alpha induced protein 3)
- BCL2L1 (BCL2 like 1)
